# CPC020 A549 6H-carbamazepine-10.0

Organism: Homo sapiens
Source: Enrichr library LINCS L1000 Chem Pert
Set type: genes differentially expressed after treatment with a drug or compound
Resource: https://clue.io/

Up-regulated or higher (87):
ABCD3, ADH5, ADRB3, ALDH3B1, ALDH6A1, APOBEC3A, APOC4, APPBP2, ARFIP1, ARID5B, ASB4, ASGR2, ASH1L, ATP6V0A1, ATP8A1, AURKA, BABAM2, BCL6, BMAL1, BRCA2, BTBD2, BTF3P11, BUB1, C11orf71, C14orf93,
C1GALT1, CASC3, CASP6, CCDC144A, CCDC59, CCKBR, CCL18, CCNB2, CENPS, CPOX, CREBBP, CYTH1, DBP, DKK3, DYRK1B, DYRK2, EAPP, EHD2, EIF3M, ELAVL4, EPHX2, FBXO24, FRZB, HNRNPH2, HS3ST3A1,
IFNA2, IGHM, KLHL22, LAP3, LGI1, NPEPL1, NPHP4, PAGR1, PDE6G, PKLR, PLS1, PRCP, QTGAL, RAB27A, RECK, REEP4, RPA1, RREB1, SATB1, SLC25A4, SLC5A6, SMYD3, SORBS3, SOX11, SPEN,
TERF2IP, TMEM231, TMEM74B, TPI1, TRAM2, TRIM13, UGGT1, ZNF451, ZNF586, ZNF821, ZNF83, ZNF862

Down-regulated or lower (91):
CACNA1I, OGFRL1, ATP2A3, HAVCR1, HLA-DRA, APOA1, EHMT1, ABCA4, LDHC, EIF6, KAZALD1, PCMT1, ATP5PO, BLVRB, ARHGAP35, LCOR, RAC2, HTR5A, CNOT4, ITGBL1, CALU, GOLGA2, BICD2, CDC40, DLD,
PYY, XBP1, FDFT1, RFC2, NABP1, HNRNPAB, COL11A1, PPP2R5D, FAM149B1, C6orf62, LMX1B, CRNN, ATXN7L1, ATP6V1D, SLC19A4P, NPC1, CDKN2D, AKT1, POU4F2, NPR2, DNTTIP2, ABCA5, CYP3A43, DTNA, CLN8,
TLE6, EGFR, IGFBP6, CTBP2, FAM153A, AKR1A1, COMT, SH3BP5, ATP2C1, SULT1E1, P2RY14, DOCK5, CDK4, BRS3, CDC45, AQP1, CLDN7, DOCK6, PRPF18, GDPD5, CCL5, PTBP2, AGRN, BCLAF1, PID1,
AUP1, CARMIL1, ASMT, ID4, KXD1, SYK, ABCA6, IL27RA, ATP6V1C1, FUBP1, CFLAR, AKR1B1, AAK1, ACYP2, NOS3, JPT2
